Organism: Mus musculus
Source: Enrichr library RNAseq Automatic GEO Signatures Mouse
Set type: genes differentially expressed between conditions of a GEO RNA-seq study

Up-regulated or higher (250):
Fndc3b, Rapgef4, Irf5, Mmd, Spag5, Tomm20, Panx1, Pitx3, Alcam, Etv6, Usp13, Map1a, Esr1, Ccnb2, Mss51, Usp45, Hmgb1-ps8, Rps2-ps10, Plekha1, Tgfb3, Hectd2, GM21962, Anxa7, Rhoc, Psme2b,
Fhl2, Dnaja4, Ppfibp1, Otulin, Gm4724, Ankrd2, Tprn, Mustn1, Nos1, Gm12671, Mcub, Slc4a7, Dok2, Fam171b, Col8a1, Lgals3, Kif11, Nrtn, Ahnak2, Gm12669, Gm5796, Lpgat1, Plekhg4, Dapp1, Gna13,
Gm9797, Il13ra1, Zcwpw1, Kcna7, Hspa1l, Agps, Lrrc15, Scd2, Slc35a3, Tasor, Camk2d, Galnt7, Ttc9, Tfrc, Inpp5j, Rnd2, Inpp4b, Tmem43, Taf2, Psd3, Strn, Adamtsl5, Nes, Opn1mw, Leprotl1,
Lims1, Rps2-ps11, Pde12, Gm6181, Serpinb8, Tead4, Atp2c1, Clic4, Slc25a24, Vcan, Dusp22, Cd44, Gvin-ps4, Zbtb41, Med13, Cnnm4, Cnot6, Eda2r, Vma21, Bbs12, Abhd17c, Zfp971, Krt18, Nfat5, St13,
Atp1b4, Myog, Plcb1, Nfkb2, Diaph2, Ankrd52, Yap1, Tm6sf1, Angptl4, Flnc, Gm35549, Diaph1, Rap1b, Wdfy3, Eid1, Bri3bp, Runx1, Niban2, Sox11, Mmp13, P2rx1, Lmna, Anxa8, Tnfrsf23, Myh10,
Creb1, Cited2, Gramd2b, Ankrd1, Gsta1, Dclk1, Bltp3b, Klhl34, Obox3, Sim1, Ldha-ps, Cx3cl1, Dok5, Shc4, Arhgap15, Ntrk3, Hepacam2, Ltbp2, Dhcr24, Efr3b, Clec4a3, Phlda1, Rnh1, Golga1, Shisal1,
Ehd4, Igfn1, Tnn, Kif20b, Far1, Aspn, Map3k14, Msln, Itgam, Cdkn1a, Src, Ark2n, Apba1, Igdcc4, Ddah1, Mt3, Fdx1, Nf1, Trak2, Zfp142, Odad4, Evi5, Serpinb1a, Dbndd2, Rpl10-ps6,
Atp6v1a, Tmem82, Hs3st3a1, Plekha6, Myo9a, Armc7, Macf1, Tiam2, Slc47a1, Arl6ip6, Tubb6, Rassf5, Osbpl8, Gm10359, Rnf115, Cpne2, Heatr5a, Akirin1, Vcl, Rpl17-ps5, Cdh11, Erbin, Chid1, Ncam1, Pappa2,
4933424G06Rik, Ece2, Cenps, Mapt, Dusp18, Postn, Tent5a, Slit2, Emp1, Cthrc1, Map1b, Wwtr1, Azin1, Timp1, Pigf, Csrp3, Cmah, Nabp1, Xpo1, S100a4, Cnksr1, Hsf2bp, Cald1, Dpep2, Nus1,
Ttbk2, Ccnd1, D830030K20Rik, Gclm, Cast, Gm8226, 9930111J21Rik1, Kif5b, Gm13889, Slc10a3, Adnp, Pakap, Fgl2, Nanp, Xirp1, 6820431F20Rik, Itgav, Fsd1l, Gm11550, Proser2, Ptpn4, Trim72, Ptpn12, Bcat1, Lynx1

Down-regulated or lower (250):
1700020L24Rik Ablim3 Actc1 Adamtsl1 Adhfe1 Adora1 Afap1l1 AI464131 Aimp2 Akip1 Aldh4a1 Ankrd9 Arhgef3 Arpc4 Atg9a Atp2a1 Atp6v0a1 Axin2 Bambi Bcat2 Bckdhb Bcl2l12 Bcl7b Brd2 Ca11
Calm3 Camk2a Ccdc191 Ccm2l Cd46 Cdan1 Cdip1 Cfap43 Cherp Chrne Cldn12 Cmbl Cog7 Cox6a2 Ctsl Cyp27a1 Dcaf11 Dclk3 Dctn6 Dipk1a Dnajb12 Dock6 Dpysl5 Dusp12 Dzank1
Eaf2 Egflam Eif2ak1 Erbb4 Ercc2 Etv5 Fam161b Fam240a Fam240b Fancl Fgfrl1 Fhip2b Fndc3c1 Fto Gadd45b Gbp10 Gbp2 Gbp3 Gbp5 Gcdh Gdap1 Gdpd3 Gjb2 Gla Glb1l2
Glul Gm10052 Gm10600 Gm10644 Gm10709 Gm12183 Gm13529 Gm14117 Gm15515 Gm16042 Gm17709 Gm18537 GM20721 Gm20878 Gm2237 Gm29603 Gm29667 Gm3173 Gm3488 Gm3512 Gm37009 Gm4202 Gm43302 Gm5148 Gm6039
Gm6882 Gm9083 Gpd1 Gpt2 Grhpr Gstm1 Gstm2 Gucd1 H2-Q4 H2-T22 H2-T23 Hddc2 Hdhd5 Hmgn5 Homez Hpn Igtp Il17f Inmt Inpp5k Kcne5 Kdm6b Klhdc4 Klhl23 Kpna2
Krt19 Lgr6 Lrp2bp Lrrfip1 Ly6c1 Mccc2 Mettl24 Mical2 Miip Mmab Mpp2 Mpst Mag Mthfsl Mtm1 Mup9 Mybph Myh13 Myh6 Myh7 Myh7b Myl10 Myl2 Mylk2 Nalcn
Nfia Nfkbib Nlrc5 Nop53 Nop56 Noxo1 Nt5e Nudt15 Oat Ociad2 Osgin1 Paf1 Pcdhb19 Pcdhb5 Pcdhgb2 Pelp1 Phc1 Phldb3 Pitx2 Pak1 Pknox2 Pla2g2d Poln Prickle1 Prodh
Prss55 Psen2 Qtman Rac3 Rassf1 Rin2 Rnf157 RP23-325D10.3 RP23-457I3.2 Rpl23a Rpl30 Rpp25l Rps12-ps9 Rps12l1 Rps6ka1 Rps8-ps1 Rspo3 Rsrp1 Samhd1 Selenos Serpinc1 Sertad1 Sf3a2 Sfrp5 Sh3kbp1
Slc15a2 Slc22a15 Slc2a8 Slc35a2 Slc3a2 Smpdl3b Snrpn Xdh Sp110 Specc1 Spinkl Spocd1 Sqor Srpra St6galnac5 Stc2 Sult1a1 Susd4 Syt3 Tbx15 Tbx21 Tc2n Tcea3 Tdrkh Teddm2
Tfeb Tgtp1 Tgtp2 Tnnc1 Tnnt1 Tpm3 Tpsab1 Trim68 Trpc2 Ubald1 Ubald2 Ulk1 Vill Vps11 Wbp2 Wdsub1 Wfikkn1 Wnt4 Xkr6 Zer1 Zfp503 Zfp582 Zfp61 Zfyve21 Zic1

Gene list: Surexpression Bin1 X-Linked Myotubular GSE160081 3
Study: GSE160081
